Gene set: procarbazine-2971
Species: Homo sapiens
Database: Harmonizome dataset CMAP Signatures of Differentially Expressed Genes for Small Molecules
Set type: small molecule perturbation
Association: gene-small molecule associations by differential expression of gene following small molecule perturbation
Measurement: gene expression by microarray

Increased expression (100):
APOL2, GPATCH3, TCF7L2, MYH14, ANKH, COL5A2, SLC66A1, CCDC106, PDLIM7, JUND, MAP3K1, TBC1D8, RTCA, ZNF205, ZNF668, CEP164, AKAP7, ENO2, SNAI1, EPHB2, ZBTB38, MIR22HG, ZFPL1, TSC22D1, HDAC7,
RHBDF2, SFXN3, CUL2, ICOSLG, ITPKA, COX6A2, CCSER2, CDC25C, FSTL3, MARCKS, DHODH, DPEP2, CTSL, RSU1, MAP3K7CL, PCSK6, DPYSL3, HSPA2, SLF2, FAM13A, APOBEC3B, CAPN15, MR1, APLP2, CNNM2,
ADA2, PBRM1, PBXIP1, ADAM28, TMEM158, RTN2, UGDH, ATP11A, ZNF609, PRKCE, EPS8, DMP1, RBFOX2, MYOZ3, CRIP1, ENOX2, UGCG, CDKL1, RAD54L2, CSNK1E, PCLO, SMAD7, OBSL1, PHF3, FLOT1,
CCR8, FER, RPL13P5, PDE4D, ST6GAL1, THBS1, CD300A, F12, TNS1, SPTB, APOBEC3G, ST8SIA3, PPP1R15A, CHD9, RASGRP2, HOMER3, ADAMDEC1, CD180, ZNF177, TMBIM1, AFDN, CR1, PLEC, RUNX1, COLQ

Decreased expression (99):
AAAS ACOX2 ADAM15 AEN ARRB1 BCCIP BCKDHB BTF3P12 CCL27 CES3 CHRNB1 CNN2 CRY2 DDN DET1 DHX35 DNAH17 DUSP2 ELP6 EXOSC1 FBXO31 FKBP5 FUT8 GABRB2 GCDH
GNL3LP1 H1-4 H2BC15 HEMK2 HOXA1 ID3 IDI2-AS1 IFNA14 IPPK ITGA10 KLF1 KLHL21 KLK5 KLRG1 LRP5L MAK MAP3K3 MAP6D1 MEGF8 MINDY3 MTMR12 NBEA NCS1 NKX3-2 NNAT
NOCT NPFFR1 NSD1 NT5M NUBP2 PALS1 PFKFB4 PHKG2 PLSCR4 POTEKP PROS1 PRR14L QSER1 RAB13 RIN1 RNF126P1 RPL23AP32 S1PR4 SCAMP4 SEMA3G SERINC5 SERPINI2 SETBP1 SIGLEC15 SLC20A2
SLC25A23 SMARCB1 SNHG20 STEAP3 STX11 TAF4B TBXAS1 THBS4 THEM6 TLR8 TMEM140 TOPORS TTLL1 TYW2 UAP1L1 UBIAD1 UPK3A USB1 WDR33 YY2 ZNF215 ZNF354A ZNF37BP ZNF574
